BRD-K04887706_AKT-inhibitor-1-2_HEPG2_24_h_10_um
Homo sapiens, Harmonizome dataset LINCS L1000 CMAP Signatures of Differentially Expressed Genes for Small Molecules

Set type: small molecule perturbation
Association: gene-small molecule associations by differential expression of gene following small molecule perturbation
Measurement: gene expression by L1000 assay

Increased expression (67):
- 1060P11.3
- ACAT2 (acetyl-CoA acetyltransferase 2)
- AKR1B10 (aldo-keto reductase family 1 member B10)
- AKR1C1 (aldo-keto reductase family 1 member C1)
- AKR1C2 (aldo-keto reductase family 1 member C2)
- ALCAM (activated leukocyte cell adhesion molecule)
- ALDOC (aldolase, fructose-bisphosphate C)
- AOX1 (aldehyde oxidase 1)
- ARHGAP29 (Rho GTPase activating protein 29)
- ASPH (aspartate beta-hydroxylase)
- BDH1 (3-hydroxybutyrate dehydrogenase 1)
- C1RL (complement C1r subcomponent like)
- CAMK2N1 (calcium/calmodulin dependent protein kinase II inhibitor 1)
- CBS (cystathionine beta-synthase)
- CD55 (CD55 molecule (Cromer blood group))
- CEACAM1 (CEA cell adhesion molecule 1)
- CEACAM6 (CEA cell adhesion molecule 6)
- CES1 (carboxylesterase 1)
- CPS1 (carbamoyl-phosphate synthase 1)
- CXCL13 (C-X-C motif chemokine ligand 13)
- CYP51A1 (cytochrome P450 family 51 subfamily A member 1)
- DKK1 (dickkopf Wnt signaling pathway inhibitor 1)
- DUSP6 (dual specificity phosphatase 6)
- EPAS1 (endothelial PAS domain protein 1)
- ERBB3 (erb-b2 receptor tyrosine kinase 3)
- F2RL1 (F2R like trypsin receptor 1)
- F5 (coagulation factor V)
- FDFT1 (farnesyl-diphosphate farnesyltransferase 1)
- FDPS (farnesyl diphosphate synthase)
- FGA (fibrinogen alpha chain)
- FGB (fibrinogen beta chain)
- FGG (fibrinogen gamma chain)
- FGL1 (fibrinogen like 1)
- FMO3 (flavin containing dimethylaniline monoxygenase 3)
- FMO5 (flavin containing dimethylaniline monoxygenase 5)
- FST (follistatin)
- GPX2 (glutathione peroxidase 2)
- H1-0 (H1.0 linker histone)
- HMGCS1 (3-hydroxy-3-methylglutaryl-CoA synthase 1)
- HSD17B11 (hydroxysteroid 17-beta dehydrogenase 11)
- IGFBP1 (insulin like growth factor binding protein 1)
- LDLR (low density lipoprotein receptor)
- LIPA (lipase A, lysosomal acid type)
- LPIN1 (lipin 1)
- MSMO1 (methylsterol monooxygenase 1)
- MTMR11 (myotubularin related protein 11)
- PALLD (palladin, cytoskeletal associated protein)
- PHYH (phytanoyl-CoA 2-hydroxylase)
- PLAC8 (placenta associated 8)
- PRKX (protein kinase cAMP-dependent X-linked catalytic subunit)
- PRSS8 (serine protease 8)
- RBP4 (retinol binding protein 4)
- RPS6KA2 (ribosomal protein S6 kinase A2)
- SC5D (sterol-C5-desaturase)
- SCD (stearoyl-CoA desaturase)
- SLC38A2 (solute carrier family 38 member 2)
- SLC67A1 (solute carrier family 67 member 1)
- SLC7A11 (solute carrier family 7 member 11)
- SPINK1 (serine peptidase inhibitor Kazal type 1)
- SQSTM1 (sequestosome 1)
- TFPI (tissue factor pathway inhibitor)
- TM4SF1 (transmembrane 4 L six family member 1)
- TRAK2 (trafficking kinesin protein 2)
- TRIB3 (tribbles pseudokinase 3)
- UGT2B15 (UDP glucuronosyltransferase family 2 member B15)
- UGT2B28 (UDP glucuronosyltransferase family 2 member B28)
- VNN1 (vanin 1)

Decreased expression (32):
- AP1S2 (adaptor related protein complex 1 subunit sigma 2)
- CA12 (carbonic anhydrase 12)
- CA2 (carbonic anhydrase 2)
- CCNB2 (cyclin B2)
- CENPU (centromere protein U)
- COL1A1 (collagen type I alpha 1 chain)
- COL1A2 (collagen type I alpha 2 chain)
- COL3A1 (collagen type III alpha 1 chain)
- CST6 (cystatin E/M)
- CXCL14 (C-X-C motif chemokine ligand 14)
- CXCL8 (C-X-C motif chemokine ligand 8)
- DLGAP5 (DLG associated protein 5)
- FEN1 (flap structure-specific endonuclease 1)
- FGFR3 (fibroblast growth factor receptor 3)
- HBB (hemoglobin subunit beta)
- ID3 (inhibitor of DNA binding 3)
- ID4 (inhibitor of DNA binding 4)
- IFITM1 (interferon induced transmembrane protein 1)
- KIF20A (kinesin family member 20A)
- LIMS1 (LIM zinc finger domain containing 1)
- LYPD1 (LY6/PLAUR domain containing 1)
- MAPK13 (mitogen-activated protein kinase 13)
- PBK (PDZ binding kinase)
- PLAT (plasminogen activator, tissue type)
- RAD23B (RAD23 nucleotide excision repair protein B)
- S100A2 (S100 calcium binding protein A2)
- S100A7 (S100 calcium binding protein A7)
- SFN (stratifin)
- SLC26A2 (solute carrier family 26 member 2)
- STK10 (serine/threonine kinase 10)
- TLE1 (TLE family member 1, transcriptional corepressor)
- UCHL1 (ubiquitin C-terminal hydrolase L1)
